Organism: Homo sapiens
Source: Harmonizome dataset Tahoe Therapeutics Tahoe 100M Perturbation Atlas
Set type: drug perturbation
Association: gene-drug perturbation associations by differential expression of gene following drug perturbation
Measurement: gene expression by RNA-seq

Increased expression (100):
GPRC5A, MUC16, EEF2, HMGA1, DDIT4, LAMB3, PLAU, TGM2, RUNX1, FOSL1, NDRG1, SLC2A1, MYO6, NAV2, NRIP1, MUC4, C3, CLDN4, FTH1, SEMA4B, PLP2, HUWE1, MAL2, ARRDC3, BHLHE40,
MBNL2, ITGA3, TSC22D2, ECT2, UGCG, CDC27, JUP, ITPR3, RACK1, ITGB4, NFIB, LDHA, KLF10, MTCH1, ADGRE5, F3, TNFRSF10D, PCDH1, TOP2A, PFN1, RPS12, CD59, RAD23B, NFE2L1, SKAP2,
TACSTD2, CCNL1, CRKL, HIPK3, KLF6, ESYT2, AKT3, FLNA, MAML2, CALR, RPN1, PCBP2, NUP58, PABPC1, LSR, ZMIZ2, SRP54, TBC1D5, DEPP1, PIAS2, PCBP1, ARHGEF28, DLG1, PATL1, KCMF1,
SCNN1A, SF3B1, CLMN, UBA6, MYOF, SLTM, RAB6A, LONP1, KMT2D, RBM26, ELF3, LAMA5, RBPJ, RALA, SMC4, VEZT, TINAGL1, PLXNB2, CD46, TNFRSF6B, B4GALT1, ADAM17, GRN, B3GNT5, PTPN12

Decreased expression (100):
- GAPDH (glyceraldehyde-3-phosphate dehydrogenase)
- TPT1 (tumor protein, translationally-controlled 1)
- RPS6 (ribosomal protein S6)
- PTMA (prothymosin alpha)
- AHNAK (AHNAK nucleoprotein)
- TMSB4X (thymosin beta 4 X-linked)
- LMO7 (LIM domain 7)
- ITGA2 (integrin subunit alpha 2)
- DSG2 (desmoglein 2)
- CANX (calnexin)
- PARP14 (poly(ADP-ribose) polymerase family member 14)
- CALM2 (calmodulin 2)
- ZSWIM6 (zinc finger SWIM-type containing 6)
- GOLGB1 (golgin B1)
- HSP90AA1 (heat shock protein 90 alpha family class A member 1)
- HSPA5 (heat shock protein family A (Hsp70) member 5)
- RPS13 (ribosomal protein S13)
- HSP90B1 (heat shock protein 90 beta family member 1)
- SQSTM1 (sequestosome 1)
- TPM4 (tropomyosin 4)
- ACTG1 (actin gamma 1)
- RPS15 (ribosomal protein S15)
- TM4SF1 (transmembrane 4 L six family member 1)
- RPL19 (ribosomal protein L19)
- FN1 (fibronectin 1)
- RPS21 (ribosomal protein S21)
- PLSCR1 (phospholipid scramblase 1)
- STAT1 (signal transducer and activator of transcription 1)
- VCL (vinculin)
- RPS8 (ribosomal protein S8)
- RPS24 (ribosomal protein S24)
- RPL8 (ribosomal protein L8)
- INTS6 (integrator complex subunit 6)
- CD2AP (CD2 associated protein)
- ABTB2 (ankyrin repeat and BTB domain containing 2)
- CTNNA1 (catenin alpha 1)
- RAB11FIP1 (RAB11 family interacting protein 1)
- ARHGAP5 (Rho GTPase activating protein 5)
- SLC12A2 (solute carrier family 12 member 2)
- RPS27A (ribosomal protein S27a)
- RPS23 (ribosomal protein S23)
- MYO1E (myosin IE)
- H1-0 (H1.0 linker histone)
- RPL38 (ribosomal protein L38)
- PATJ (PATJ crumbs cell polarity complex component)
- SH3KBP1 (SH3 domain containing kinase binding protein 1)
- NPM1 (nucleophosmin 1)
- IFIT3 (interferon induced protein with tetratricopeptide repeats 3)
- TJP1 (tight junction protein 1)
- HERC4 (HECT and RLD domain containing E3 ubiquitin protein ligase 4)
- UBC (ubiquitin C)
- KRT18 (keratin 18)
- MX2 (MX dynamin like GTPase 2)
- EIF2AK2 (eukaryotic translation initiation factor 2 alpha kinase 2)
- HNRNPA2B1 (heterogeneous nuclear ribonucleoprotein A2/B1)
- HSP90AB1 (heat shock protein 90 alpha family class B member 1)
- RPS25 (ribosomal protein S25)
- HIVEP2 (HIVEP zinc finger 2)
- EMP1 (epithelial membrane protein 1)
- TNFSF10 (TNF superfamily member 10)
- ZBTB20 (zinc finger and BTB domain containing 20)
- UBE2H (ubiquitin conjugating enzyme E2 H)
- SVIL (supervillin)
- SP100 (SP100 nuclear body protein)
- LAMA4 (laminin subunit alpha 4)
- RPL32 (ribosomal protein L32)
- SYT14 (synaptotagmin 14)
- HLA-B (major histocompatibility complex, class I, B)
- MX1 (MX dynamin like GTPase 1)
- EIF4G2 (eukaryotic translation initiation factor 4 gamma 2)
- TAOK1 (TAO kinase 1)
- NUFIP2 (nuclear FMR1 interacting protein 2)
- S100A10 (S100 calcium binding protein A10)
- RPL12 (ribosomal protein L12)
- AGAP1 (ArfGAP with GTPase domain, ankyrin repeat and PH domain 1)
- RPS5 (ribosomal protein S5)
- RPL34 (ribosomal protein L34)
- MACF1 (microtubule actin crosslinking factor 1)
- RPL36A (ribosomal protein L36a)
- IFI27 (interferon alpha inducible protein 27)
- KLF5 (KLF transcription factor 5)
- EXT1 (exostosin glycosyltransferase 1)
- ASH1L (ASH1 like histone lysine methyltransferase)
- B2M (beta-2-microglobulin)
- LY6E (lymphocyte antigen 6 family member E)
- PLEKHA5 (pleckstrin homology domain containing A5)
- DDX5 (DEAD-box helicase 5)
- UBR5 (ubiquitin protein ligase E3 component n-recognin 5)
- DNAJA1 (DnaJ heat shock protein family (Hsp40) member A1)
- RPS29 (ribosomal protein S29)
- CTTN (cortactin)
- H3-3B (H3.3 histone B)
- HNRNPU (heterogeneous nuclear ribonucleoprotein U)
- RPL28 (ribosomal protein L28)
- RPS10 (ribosomal protein S10)
- RPLP2 (ribosomal protein lateral stalk subunit P2)
- IFIH1 (interferon induced with helicase C domain 1)
- ANKHD1 (ankyrin repeat and KH domain containing 1)
- RPL31 (ribosomal protein L31)
- PPP6R3 (protein phosphatase 6 regulatory subunit 3)

Gene set: Pexidartinib (hydrochloride)_Panc 03.27
Pexidartinib (hydrochloride) perturbation in Panc 03.27 cell line (Tahoe Therapeutics)
